# CPC006 SKLU1 6H-arachidonyl trifluoro-methyl ketone-80.0

Organism: Homo sapiens
Source: Enrichr library LINCS L1000 Chem Pert
Set type: genes differentially expressed after treatment with a drug or compound
Resource: https://clue.io/

Up-regulated or higher (119):
AAK1, ABHD2, AKIRIN2-AS1, AKR1A1, ANXA11, ANXA2P2, AP2S1, APOE, AQP5, ARHGAP12, ARHGAP19, ARHGAP22, ARHGEF3, ATP6V0E1, AURKA, AZGP1P1, BSPRY, BTD, BTN3A2, C6orf15, CALY, CCHCR1, CCL18, CCR9, CD8B,
CDK10, CEP57, CHCHD7, CHD4, CLCN7, CLEC16A, CMAS, DICER1, DNAI2, DNAJB4, DSG2, ECEL1, EDA2R, ELAC2, ESR1, FRMPD1, HLA-DRA, HNRNPA3, HSP90B1, IGHM, IL17RC, INVS, ISOC1, ITCH, ITGB3,
ITSN1, KATNA1, KCNK5, KCNQ2, KIF22, KIF5C, KLF9, KLHL26, KLHL9, L1CAM, LDLRAP1, LRTM1, MAB21L1, MARS1, MELK, MPP3, MSX1, NPAS1, NPAS2, NPEPL1, NPTN, NR3C1, NREP, NRIP3, NRP1,
NRP2, NSMAF, OGT, PAGR1, PARD3, PKLR, PLSCR2, PLXNA1, PPP1R14B, PPP1R7, PPP2R5B, PRX, PSORS1C2, PSRC1, PTK2B, PUDP, RC3H2, REEP4, RFPL2, RFX1, RGS5, RPA1, RPL18, RREB1, SEC63,
SFI1, SLC22A1, SLC29A1, SLC30A3, SSTR3, TADA3, TAF4, TAF6, TDP2, TIPARP, TMEM223, TMEM97, TP53BP1, TRIM13, UBE2C, VPS26C, WASHC3, WNT7A, WSB2

Down-regulated or lower (46):
HPCAL4 HFE DAG1 HSPA1A CNOT6 CD1E CRYZ CYB5B NPR1 EAF2 FEV DEXI CNTLN CAPN1 ILK ADGRE5 ALDH3B1 JMJD6 ERCC5 EVA1B COPB2 MIIP TSPAN4 AP2S1 HRK
PPP1R17 GALR3 RAI14 PSMG1 CYP51A1 COL11A1 CASKIN2 ASF1B AURKA HTR3A DUSP4 PIK3R4 DLK2 CD46 CACNB1 CRB1 EBP ALDH6A1 OXCT1 ATG3 GZMK
